Gene list: Genes Up-Regulated In Expression In PC12 Cells With AR112Q Upon Ligand Stimulation GSE50383
Species: Mus musculus
Database: Enrichr library HDSigDB Mouse 2021
Study: GSE50383
Set type: gene signatures collected for Huntington's disease research
Resource: https://www.hdinhd.org/

Genes (47):
Wwp1 Neu1 Dip2b Bmp1 Rab11fip3 Atxn7l1 Fut8 Mir181c Dipk2a Gadd45g Igsf3 Med25 Zfp36 Tmtc1 Araf Pcyt2 Ddhd1 Uxs1 Wdr1 Krt18 Slc4a7 Abca2 Pla2g12a Dop1b F2rl2
Ctxn1 Dhcr24 Porcn Adarb1 Actr1b Fbrsl1 Zfand5 Wnk2 Ppard Gna12 Edem1 Tada2b Dnajb1 Cnih2 Kdm4b Habp4 Fads3 Spns2 Kctd16 Ndrg4 Dagla Gk5
